# FFAR2

Organism: Homo sapiens
Source: Harmonizome dataset LINCS L1000 CMAP CRISPR Knockout Consensus Signatures
Set type: gene perturbation
Association: gene-gene associations by differential expression of gene A following perturbation of gene B
Measurement: gene expression by L1000 assay

free fatty acid receptor 2. This gene encodes a member of the GP40 family of G protein-coupled receptors that are clustered together on chromosome 19. The encoded protein is a receptor for short chain free fatty acids and may be involved in the inflammatory response and in regulating lipid plasma levels. [provided by RefSeq, Apr 2009] (NCBI Entrez Gene Database, 2867)

Increased expression (250):
NFKBIE, CEBPA, TNFSF10, ERAP2, LTF, RB1, LCN2, FABP7, H1-10, GPM6B, SORL1, IFI27, IKZF1, ASRGL1, KCNJ16, DEFB1, SNAP25, EIF5A, AKAP12, CCL20, IGF2BP3, PLCB1, SELL, NRN1, HOXB7,
STK10, STMN2, FOXC1, CST3, CLEC11A, CYBA, ADD3, ST3GAL6, GNAS, FGB, IFIH1, TMT1A, MDK, HMGA1, MGP, SERPINA5, C1orf115, SRPX, BIRC3, AMDHD2, IFIT1, SLPI, SCGB2A1, GPC3, PITPNC1,
LPAR6, CCL5, APOA2, TNFAIP3, UGT2B28, TADA2A, F3, DCK, GLDC, TAPBP, SERPINA1, CAMK2N1, KLK8, MAL, SFRP1, CALML5, SERPINB2, STOM, CDKN2C, PRAME, A2M, AEBP1, APOC2, PRKACB, EYA2,
SERPINF1, DHRS9, MFNG, VAMP5, S100A7, RNF167, ARID4A, DEPP1, MMP7, GYG1, NR2F2, MXI1, SOX17, CD302, S100B, NPC2, SLC15A2, NCOA4, SPATS2L, CSTA, FCN1, TNFSF4, MYBL2, DHTKD1, SNRK,
MAP4K4, COL15A1, PITX3, PPDPF, CFB, MNAT1, APOD, DERA, MPPED2, CFI, CDKN1B, CPM, FZD6, ELOVL2, LGALS1, GRAMD1C, LOC730101, C3, ST6GAL1, MSX1, OSR2, MYO1C, IFT52, MMP11, OCRL,
COL9A3, CRK, GAD1, SLC38A2, STEAP1, KRT15, KIF20A, CEP57, ISG15, PSMB9, NAP1L2, TSNAX, UCP2, HSPA12A, TSPYL5, PARP12, G0S2, STXBP2, SNHG32, PBK, LAMA4, IFI16, PSAP, POLR2D, HOXC6,
ESM1, SEPTIN6, DHDDS, MECOM, APOBEC3G, GNPTAB, PIK3R1, CST1, C1orf54, PGF, IL13RA1, CD4, DDIT3, DNTT, HERC5, PPP1R1A, HOXC10, HSPG2, SORBS3, ADH5, TCEAL2, IRF1, SHTN1, APOL1, NTS,
CAV2, AQP3, FLOT2, ACTR6, NVL, CEP68, UGP2, AHCY, SQOR, DHRS3, HOXB6, SLC25A5, NIBAN1, MRPS18A, VTCN1, CHP1, NRXN3, RGS5, PLAAT4, SLC2A4RG, TRAF4, VWA5A, MGAT4A, SORBS1, FMO1,
SHCBP1, ITGA4, IL2RG, ITGB1BP1, HAMP, ARL6IP1, PALMD, DDX11, UBE2L6, CS, BAALC, RNASET2, MYBL1, ADGRG6, SELPLG, MIA, APOA1, ORM1, NGRN, ABHD10, ALDH9A1, KLK7, ELAVL4, ACP3, PEX11A,
CALB1, POU4F1, CLMN, ARPC1A, ALDH1A1, PITX1, SLC31A1, MAZ, MAGEA4, EFNA1, APOBEC3B, PSMB8, PPP2R3C, AHSG, SPATS2, PDHX, CRYL1, PARL, GYPC, PSME2, ASGR1, SPARCL1, BCHE, BMERB1, PLCL2

Decreased expression (250):
MAP7, ADI1, SIK1, CHI3L1, HPGD, ARPP19, CDKN2A, AMIGO2, TAGLN, PCNA, SIRT3, CANT1, TFF3, MN1, AK1, CEACAM6, LSM5, SLCO4A1, PLAT, HSPB8, ETS2, TTN, MYL1, CCNA2, EXT1,
SLC38A1, AREG, LGALS4, TNNI2, PDGFD, SLC7A5, MMP2, CD320, KLHL41, SRD5A1, SELENBP1, CDH17, TLCD3A, LMO3, FSTL1, CLIC5, CDH11, EPS8L2, TUBA4A, MBOAT2, CLC, MYBPC1, ACTC1, CKM, RTN2,
TNNC2, DYNLL1, HBEGF, TYMS, PFDN4, SFTPA2, FBN2, SFTPB, PXDN, CEACAM5, CXCL13, HSD17B6, SLIT2, NDNF, ALOX5, DUSP6, MUC5B, PFKM, ACAA2, DSE, CCN2, SLC25A37, TIMP3, ABCC3, STC2,
LDOC1, PTPN13, TPBG, SLC2A1, SPINK2, MYL11, ATP8B1, NR4A2, COL4A3, PIGG, RXYLT1, DYNC1LI2, PGGHG, TNNT1, CDC42EP3, SLC75A1, ANOS1, MB, SOX9, BASP1, PHLDA2, TRIB3, TNS3, ELN, PDLIM5,
GALNT3, ZWINT, LIF, FZD2, CEMIP, MEF2C, ACTA1, ADORA2B, NKX3-1, SLN, MAEA, ITGB2, AMOTL2, OBSL1, GOLGA8A, TENM3, RHOBTB3, TCTA, MED13, OGT, ZBED2, PPP4R3A, TNNI1, SPINK4, ZNF652,
SOCS1, CSRP3, FERMT1, DUSP1, SELENOP, SLC16A1, MYL2, MBL2, HBD, RAB8A, MME, NPY, TRAF5, EFNB2, ALDH1B1, FBN1, MLPH, C1QB, TMEM158, AOPEP, DMBT1, HIP1, ALDH3A2, PYGM, NECTIN3,
HEPH, HLA-DMA, PHACTR2, LY96, SPRY2, CYBRD1, ACTG2, EIF1AY, CD55, PLS1, TSPOAP1, GLS, SLC12A2, RPS4Y1, MET, EGR2, GRAMD4, TGFB2, SERPINB5, TMEM243, KBTBD11, ARHGEF10, BEX1, PPARG, MUC2,
GJA1, CD9, REC8, MYOT, WEE1, MRPS30, JMJD6, SLC35D1, LIMCH1, EIF2S3, ATXN7, FABP5, GOLIM4, HSPA9, COL6A3, PPP2R5E, CADM1, ZNF665, TVP23B, E2F5, AIM2, SLC27A2, AGPAT5, TENT4A, NOX1,
DHX15, COL8A1, PHB1, DNMT1, KCNK5, TFF2, CAB39, ASXL2, MPC2, FUT1, COL5A1, TRIB1, VIM, AUTS2, INHBA, MFAP4, PTPRN2, UQCR11, EPHA2, KCNN4, PIEZO2, MAN2A1, ALOX5AP, SNHG14, MIR22HG,
DKFZP586I1420, OLFM4, GPX2, PLEKHM1, KCNS3, MYH2, SLC19A2, AMH, TRPA1, EREG, OSBPL10, TOX3, CTSZ, NUP58, LGR4, MYOZ1, COMP, CPB1, STX3, SERPINB8, INTS3, SEMA6A, SEL1L3, KCNE4, RYBP

Link: https://ncbi.nlm.nih.gov/gene/2867
